AB-44-GQ28_0.1uM
Homo sapiens, Harmonizome dataset NIBR DRUG-seq U2OS MoA Box Gene Expression Profiles

Dose=0.1uM, Vesnarinone, Apoptosis Inducers;Transitional Endoplasmic Reticulum ATPase (VCP, p97) Inhibitors;CDKN1A Expression Enhancers targeting CDKN1A, VCP, PDE3A (Novartis, 5663)

Link: https://pubchem.ncbi.nlm.nih.gov/compound/5663
Set type: drug perturbation
Association: gene-drug perturbation associations by differential expression of gene following drug perturbation
Measurement: gene expression by RNA-seq

Increased expression (38):
- LGALS3BP (galectin 3 binding protein)
- SRMS (src-related kinase lacking C-terminal regulatory tyrosine and N-terminal myristylation sites)
- THOC6 (THO complex subunit 6)
- URGCP-MRPS24 (URGCP-MRPS24 readthrough)
- RHOG (ras homolog family member G)
- SERTAD1 (SERTA domain containing 1)
- NTMT1 (N-terminal Xaa-Pro-Lys N-methyltransferase 1)
- RPLP1 (ribosomal protein lateral stalk subunit P1)
- CD151 (CD151 molecule (Raph blood group))
- LOC112694756 (uncharaterized LOC112694756)
- MAGED1 (MAGE family member D1)
- MRPS34 (mitochondrial ribosomal protein S34)
- HSP90AA1 (heat shock protein 90 alpha family class A member 1)
- RPL8 (ribosomal protein L8)
- LCMT1 (leucine carboxyl methyltransferase 1)
- CCT3 (chaperonin containing TCP1 subunit 3)
- MED24 (mediator complex subunit 24)
- ZMPSTE24 (zinc metallopeptidase STE24)
- TCOF1 (treacle ribosome biogenesis factor 1)
- MYL6 (myosin light chain 6)
- PDXK (pyridoxal kinase)
- HHATL (hedgehog acyltransferase like)
- MRPL41 (mitochondrial ribosomal protein L41)
- CIB1 (calcium and integrin binding 1)
- TUBB (tubulin beta class I)
- ACOT7 (acyl-CoA thioesterase 7)
- PLEC (plectin)
- MCM5 (minichromosome maintenance complex component 5)
- SELENOM (selenoprotein M)
- RDH16 (retinol dehydrogenase 16)
- PEF1 (penta-EF-hand domain containing 1)
- MTLN (mitoregulin)
- COX8A (cytochrome c oxidase subunit 8A)
- EIF3C (eukaryotic translation initiation factor 3 subunit C)
- ENO1 (enolase 1)
- EIF2S1 (eukaryotic translation initiation factor 2 subunit alpha)
- NPAS2 (neuronal PAS domain protein 2)
- FES (FES proto-oncogene, tyrosine kinase)

Decreased expression (13):
RPL32 PSMC6 RPS12 CENPI YBX3 STT3A BTG3 ISCA1 KANSL1 LAMTOR3 EPC2 MRFAP1 PARVA
